# Melphalan-12 mg/kg in CMC-Rat-Bone marrow-5d

Organism: Rattus norvegicus
Source: Enrichr library DrugMatrix
Set type: genes differentially expressed in rat or human cells and tissues after a compound
Resource: https://ntp.niehs.nih.gov/drugmatrix/

Up-regulated or higher (293):
Abcb6, Adam15, Adora3, Akap17a, Alas2, Amigo3, Ankfy1, Ankmy2, Arap1, Arfgap1, Arl5c, Armc10, Armc5, Arrb2, Arrdc1, Asb6, Atg101, Atg12, Atg16l1, Atp13a1, Atp6v0b, B3GNT1, Baat, Banf1, Baz1b,
Blk, Bnip3l, Brpf1, Capn15, Carhsp1, Ccdc12, Ccdc22, Cd2bp2, Cd72, Cdc45, Cdh1, Cdipt, Cdk11bl1, Cep85, Chordc1, Chpf, Chst10, Cib1, Cic, Clk4, Cln6, Cmss1, Cnot10, Col1a1, Col2a1,
Col6a3, Comtd1, Cops4, Cotl1, Cox14, Cwc27, Cyp2u1, Ddi2, Dennd4b, Dennd6a, Dhx38, Diaph1, Dis3l, Dnajc15, Dnpep, Dpp7, Dtx2, Dusp2, Dync1li2, Ece1, Eef1b2, Erp29, Fam120a, Fam98c, Fancd2,
Fbxl3, Fbxo7, Fbxo9, Fcna, Fip1l1, Flna, Furin, Gata1, Ggh, Git2, Gle1, Glod5, Glul, Gmfg, Gpsm3, Gripap1, Gstp1, Gtf3c2, Guk1, H1f0, Haus4, Hbs1l, Hdgfl2, Hip1r, Hmga2,
Hnrnpm, Hrg, Hspbap1, Ibsp, Il4r, Inhbe, Ints13, Ip6k1, Itpa, Jak3, Kansl2, Kcnn4, Kel, Kifc1, Klc1, Klc2, Kmt2b, Kmt5c, Laptm5, Lig1, Limd2, Lman2l, LOC312678, Luc7l2, Lyl1,
Mag, Mavs, Mcpt1, Mesd, Mfn2, Mgat3, Mgmt, Mif, Mkrn1, Mmp2, Mphosph8, Mpnd, Mrpl28, Mrps35, Mrps5, Msl2, Mta2, Mtarc2, Mutyh, Mvd, Mybl2, Naxd, Ncaph2, Ncbp1, Ncln,
Ndufa3, Ndufa5, Nid2, Nlgn2, Nptxr, Nsun2, Nudt16l1, Nudt3, Nufip1, Nup210, Osgep, Otud4, Pabir1, Pan3, Pbx2, Pcsk7, Pde4b, Pecr, Pgap6, Pgm2, Pigu, Pik3cd, Pip4p1, Pitpnm1, Pklr,
Plcb2, Plekhg5, Pmpca, Pmvk, Pom121, Pop7, Popdc2, Ppie, Prf1, Prmt2ip, Prpf38b, Prpf4b, Prph, Prpsap2, Prr3, Psmb3, Psmb4, Psmd13, Psmd2, Psme4, Ptp4a3, Ptpn18, Ptpn6, Puf60, Pum3,
Pus1, Pygo2, Rab24, Racgap1, Rapsn, Rassf4, Rassf5, Rbm10, Rbm22, Rbpms2, Rfc1, RGD1563521, Rgs12, Rnps1, Rps3a, Rsad2, Saal1, Sae1, Scn4a, Septin1, Serbp1, Sert1, Sf3b2, Sike1, Sirt7,
Slc30a9, Slc35b3, Slc7a1, Smad5, Smap2, Spats2, Spc24, Spns1, Sptlc1, St3gal5, St3gal6, Stat2, Stk10, Stk38, Stn1, Sugp2, Sumo3, Syk, Syvn1, Tab1, Tacr1, Taf6l, Tap1, Tardbp, Tbc1d2b,
Tbce, Tbpl1, Tcp1, Thap3, Thoc5, Tm9sf1, Tmem134, Tmem208, Tmem222, Tmem256, Tmem50a, Tmod1, Tnc, Trim35, Triobp, Trnt1, Tsen34, Ttc13, Txnip, Tyrobp, Ubl3, Ubqln4, Vdac2, Vps11, Vps4a,
Vps51, Vps72, Wbp2, Wdr1, Xpo1, Xpo7, Yju2b, Ypel3, Yrdc, Ythdf1, Zc3h7a, Zdhhc16, Zfand6, Zfp219, Zfp868, Zmat2, Zswim8, Zup1

Down-regulated or lower (307):
Selenow, H2az2, Mmp9, Ahcy, Bst1, Bcas2, Rpl32, Ndufb10, Lmo4, Arhgap45, Txn1, Spcs3, Sec11a, Cnppd1, Supt16h, Gypc, Ccl6, Sh3bgrl3, Dnmt1, Stmp1, Macroh2a1, Rb1, Rab27a, Atp5f1d, Ybx1,
RT1-Da, Creg1, Anxa1, Cox5a, Il2rg, Trak2, Polr2g, Ywhah, H2ax, Eif4a1, Glcci1, Hspe1, Nfe2, Cdc42, Micos10, Pcna, LOC366772, Rps5, Mpst, Slc25a3, Lamp1, Atp5pb, Maf1, Rpl29, Tprg1l,
Npm1, Tfrc, Hck, Ube2b, Ccdc47, Ctsz, Papss1, Fgl2, Ran, Srsf5, Bcap31, Tagln2, Rps17, Cd53, Ppp1cb, Hnrnpf, Pdcd6ip, Tuba1b, Gdi2, Rhog, Rpl23, Rab5if, S100a4, Ptpa, Rgs19,
Dstn, Khk, Rpl12, Pcbp1, Ctss, Clns1a, Nedd8, C1qc, Selenof, RGD1564906, Atp5mc2, Kmt5a, Cd48, Rpl39, Lgals3, Psmc1, Mgst1, Myh9, Cdkn2c, Hipk1, Uso1, Bpgm, Calm3, Psma6, LOC685548,
Ola1, Cmpk1, Ca2, Sdcbp, C1h11orf58, Ldhal1, Hspa5, Eef1g, Lrg1, Jtb, Hopx, Cdv3l1, Rheb, Trir, Pnp, Rps10, Snw1, Nkg7, Cenpt, Sptbn1, Fech, Rps20, Tspan3, Ssr2, Psme1,
Fermt3, Ybx3, Tubb5, Hp, Cfl1, Btf3, Mrfap1, Ap1s2, Lbr, Fbxl5, Akt1, Mmp14, Vdac3, Ypel4, Snx3, Taldo1, Cul3, Atp5mf, Tln1, Pnrc2, Gabarap, Slc38a2, Nme2, Rpsa, Plac8,
Mrpl18, Ppp2r1b, Mdh2, Top1, Pttg1ip, Raly, Tmed2, Zfp36l2, Nop53, Mki67, Dock8, Hemgn, C1qbp, Pgls, Rps8, Stradb, Ddx6, Ifngr1, Ldha, Sft2d1, Rack1, RGD1561181, Sub1, Pglyrp1, Rpl6,
Ctbp1, S100a9, Cbfb, Ndel1, Mcm4, Gda, Ostf1, Sf3b3, Hprt1, Trim28, Calm2, Snrpel1, Mrpl17, Prc1, Eif5b-ps1, Slpi, Rnf10, Timm13, Arpc1b, Rbbp7, Atp5mc3, Dynll1, Hadhb, Lcn2, Rps15,
Sod1, Psmb7, Ttyh3, Bri3, Tram1, Tpm4, Rbm39, Hnrnpa1, Babam2, Ceacam1, Arf5, Urod, Arhgdib, Serp1, Rnaset2, Ppp1cc, Alox5ap, Psma5, Gclm, Rrm1, Stt3b, Cmtm7, Phb2, Cltc, Dlgap5,
Rps19, Nedd4, Ccni, Anapc5, Rpl10, Atp5mc1, Fth1, Minpp1, Psma1, Rpl10a, Csrp1, Prelid1, Eef1e1, Prg2, Cd63, Cr1l, Gsta2, Usp14, Cd37, Ivns1abp, Rab8b, Ppp1r18, Nxt1, Cd74, Alad,
Fem1b, Vim, Npc2, Septin5, Dennd5a, P4hb, Alox15, Nme1, Tmed7, Grn, Rab6a, Lsp1, Tpt1, Srsf11, C17h6orf62-ps1, Hmgb2, Rps11, Cycs, Tmed10, Atp5f1a, Hp1bp3, Copa, Fcnb, Ucp2, Dazap1,
Psmd5, Acp5, Srgn, Prdx1, Dek, Smim14, Hspa8, Atp1b3, Cd36, Zfx, Lyz2, Atp5po, Tmem14c, Ppp3ca, Tmed9, Kdelr2, Emb, Rps6, Cox7b, Acta2, Lcp1, Pgam1, Nudt21, Anp32e, Prdx2,
Wipf1, Vps25, Snrpb, Cdc25b, Baz1a, Eif4e2, Pgk1
